Organism: Homo sapiens
Source: Harmonizome dataset LINCS L1000 CMAP Signatures of Differentially Expressed Genes for Small Molecules
Set type: small molecule perturbation
Association: gene-small molecule associations by differential expression of gene following small molecule perturbation
Measurement: gene expression by L1000 assay

Increased expression (2):
CDC25B, SERPINA3

Decreased expression (5):
- ACKR3 (atypical chemokine receptor 3)
- IGFBP3 (insulin like growth factor binding protein 3)
- RPL31 (ribosomal protein L31)
- ZBED2 (zinc finger BED-type containing 2)
- ST7 (suppression of tumorigenicity 7)

Gene set: BRD-A07780951_-666_VCAP_24.0_h_10.0_um
